Gene list: Etodolac-24 mg/kg in CMC-Rat-Liver-5d
Species: Rattus norvegicus
Database: Enrichr library DrugMatrix
Set type: genes differentially expressed in rat or human cells and tissues after a compound
Resource: https://ntp.niehs.nih.gov/drugmatrix/

Up-regulated or higher (298):
Rhoc Gemin6 Tmem176a Tagln2 Cfi Cmpk1 Atp6v1c1 Hck Jak3 Pcsk6 Mst1 Pnpla2 Uso1 Acadvl Bsg Rpl39 Serpina11 Tmem97 Dnaja2 Rps11 Snw1 RGD1561181 Acox2 Tmed2 Ttn
Gdi2 C1qbp Immt Skap2 Selenof Slc38a3 Vtn Lyz2 Gabarap Rpl6 Smpd1 Txndc12 Jtb Slc25a3 Pgam1 Yrdc Arl2bp Hmox1 Itih4 Gne Amacr Eif5 Copz1 Rnaset2 Hspe1
Stt3b Tmem14c Trir Psmb10 Trim3 Rab17 Nomo1 A2m RT1-Da Sec11c Ywhah P4hb Lgals3 Cpne8 Cops9 Amigo3 Ssr2 Clu Sdf2l1 Rpl12 Txn1 Ostf1 Rbm3 Eif4a1 Psma6
C9 Stx18 Mgat2 Cebpd Sparc Tmed7 S100a9 Nqo1 Cyp2c22 Cd74 Apoa5 Serpina3n Arf5 Creld2 Gsap C4bpa Nubp1 Akr1a1 Pdia5 Lmbrd1 Rpl23 Phb2 Cope Slc38a2 C4bpb
Asic4 Ntmt1 Rack1 Kdelr1 Alcam C2 Kmt2b Npc2 Rps10 Rps6 Isyna1 Slc4a4 Ndufb8 Jam2 Plrg1 Pck1 Lamp2 Hsd17b6 Etnk1 Plpp2 Hnrnpk Grpel1 Mat1a Tat Rpl10a
Etf1 Lbp Aif1 Rbis Rps15 Nme2 Psme2 Guk1 Nrbp2 Usp5 Lamp1 Babam2 Pfdn5 Mbd3 C1qc Yipf5 Rexo2 Cp Slc22a7 Prdx4 Cyb561 Fcgr3a Stap2 Hspa8 Tmed10
Cd14 Rab5if Manf Minpp1 Cd302 Dnajc3 Eef1b2 LOC498277 Cfl1 Rps17 Serping1 Atp5f1d Cnp Pla1a G3bp2 Cpb2 Lcat Pccb Hp Copa Itm2c Cxcl1 Bola1 Nherf1 Septin2
Retreg1 Rab11a F5 Sar1b Gda Fabp4 Gc Ctss C3 Ttc1 Usp18 Acad8 Tyrobp Ube2b Plac8 Clec4a3 Myh9 Cbs Serp1 Rnf139 Ssr1 Btg2 Copb2 Slpi Tmem50a
Tgm2 Churc1 Emc3 Cnot8 Pnp Sumo3 Pttg1ip LOC100910973 Pdia4 Fam237a Jagn1 Cdh1 Sec22b Atp5mc2 Nudt4 Lcn2 Dcn Tmed9 Wbp1l Cyp1b1 Srsf5 Eif2s1 Il1b Rpsa Cox7a2l
Net1 Pdia3 Tm4sf4 Cstb Urah Serpina10 Marchf6 Fgb Ninj1 Lgals3bp Mrpl17 Mrps23 Gmfg Rcl1 Agt Stat3 Hprt1 Cd63 Irf1 Apoa1 Mrpl32 Orm1 Tspan12 Rpl10 Slc25a10
Mrps12 Furin Wars1 Kdelr2 Timm10 Sephs2 Rps19 Pcolce Serpina3m Thtpa Vim Eif2s2 Cyp7b1 Derl1 Hspa5 Tmem256 Rps3a Serpina7 Galnt2 Lurap1l Tbca Nek6 Srm Fmo5 C1qa
Psmb3 RT1-DMb Ube2g2 Fkbp11 Sod2 Prkar2a Irak1 Atp6ap2 Cdc50a Nxt1 Fbxl5 Psmd13 C18h18orf32 Dohh C1qb Enc1 Fth1 Col4a1 Tsc22d1 HIAT1 Gtf2b Col18a1 Tnfrsf9

Down-regulated or lower (302):
Sult1e1, Ca5a, Mif, Pgk1, Gstt3, Stmp1, Atp5po, Ca3, Osgin1, Gstm1, Gsta3, Nme3, Nptxr, Mpp1, Otc, Fbp1, Rcbtb2, Fads2, Acsl4, Hadh, Apoc1, Spp2, Hsd17b2, Cyp1a2, Pemt, Ei24,
Kynu, LOC120101643, Slc27a2, Insig2, Ugt2b15, Kank1, Dab2ip, Ethe1, Itih3, Pgrmc2, Khk, Ephx1, Ces1e, Nit2, Nr1h4, Cyp7a1, Pigr, Arhgef19, Lipc, Adhfe1, Macrod1, Ivns1abp, Ephx2, Cmbl, Snx3,
Acaa2, Etfb, Btf3, Xylb, Ccl6, Haao, Serpind1, Popdc2, Slc22a1, Slc10a1, Shmt2, Use1, RGD1564906, Fam162a, Ces1c, Rnls, Rbp1, Slc39a4, Lhpp, Sult2a1, Tent2, Fcna, Zfp36l1, Osbpl9, SULT1C1,
Slc37a4, Creg1, Csad, Alb, Abat, Fetub, Akap4, Cyp2c11, Cyp4f6, Aldh3a2, Gbe1, RGD1565157, Fah, Dpp4, Rps20, Ppp1r3c, Aldh6a1, Pyroxd2, Acat1, Acadl, Pmvk, Cideb, Uqcrh, Gcgr, Gckr,
Aox1, As3mt, Psmg1, Pecr, Gls2, Atf3, Ndufb7, Pxmp2, Glul, Gck, Bckdhb, Ftcd, G0s2, LOC685548, Ppp4r3a, Mgst1, Acaa1b, Atp5f1a, Prodh2, Selenbp1, Ugp2, Rps8, Eci3, Dgat2, Hmga2,
Adh1c, Rida, Gamt, Echdc2, Map2k5, Atp5f1c, Cpq, Prdx1, Ahcy, Retsat, Acss2, Ddc, Rarres2, Sod1, Gchfr, Dcxr, Ctsf, Nlgn2, Amfr, Tmem150a, Sdc2, Hsd17b10, Upb1, Gk, LOC100125365,
Pgrmc1, Stmn1, Mtarc1, Hibadh, Park7, Cyp2a2, Nsdhl, Gclc, Stard10, Klkb1, Zfand6, Mdh2, Tmem135, Cela1, Psme1, Aadac, Adi1, Cth, Cavin3, Nnt, Akr1c14, St3gal6, Prodh1, Mrps7, Isca2,
Crot, Ldha, Slco2b1, Gucy1b2, Lypla2, Serpina3c, Ugdh, Snrnp25, Jchain, Rnase4, Enpep, Slc2a2, Tacr1, Fcgrt, Hao2, Adtrp, Bkgd, Tst, Maob, Dio1, Slc22a18, Cxcl12, Tcp1, Pabir1, Slc6a13,
Ang, Banf1, Gjb1, Gsta2, Ndufs2, Abcc6, Slc19a2, Stac3, Dhrs3, Baat, Abhd14b, Pon2, LOC679725, Depp1, Tmbim6, Akr1d1, Pah, Sc5d, Acly, Scp2, Grhpr, Fabp7, Trap1, Ndufb5, Ndufa3,
Lgals8, Slco1a1, Dmgdh, Cyp2f4, Psmd2, Esd, Mtarc2, G6pc1, Cyp2c6, Clpx, Pc, Psma4, Alad, Hrg, HSD3B, Apoa2, Ndufs7, Acadm, Icam1, Wfdc2, Cyp3a18, Ctsc, Mgat4b, Comt, Gnmt,
UGT1A6, Mrps35, Cyp2e1, Gclm, Inhbe, Fmo1, Abcc2, Tmem205, Akr7a3, Dhtkd1, Srd5a1, Cdip1, Tsku, Vkorc1, Glyatl2, Apoe, Glod5, Selenop, Cyb5a, Slc39a8, Kmo, Avpr1a, Acsl1, Pon1, Cdo1,
Ppdpf, Hacl1, Mrps16, Ptgr1, Dpys, Prph, Herpud1, Nrep, Adora3, Plg, Fabp1, Sult1a1, Bcap31, Ndufb10, Mrps25, Fahd2a, Sdhb, Cyp3a23-3a1, Fads1, Abcb11, Reep6, Acox1, Pklr, Ehhadh, Fasn,
Mbl1
